Chlorhexidine (diacetate)_hTERT-HPNE
Homo sapiens, Harmonizome dataset Tahoe Therapeutics Tahoe 100M Perturbation Atlas

Chlorhexidine (diacetate) perturbation in hTERT-HPNE cell line (Tahoe Therapeutics)

Set type: drug perturbation
Association: gene-drug perturbation associations by differential expression of gene following drug perturbation
Measurement: gene expression by RNA-seq

Increased expression (100):
SERPINE1, MYH9, COL6A3, MYO10, MMAB, MAP4K4, B2M, HLA-B, INHBA, NDRG1, DST, CD44, RPS12, TIMP1, FAM13A, HIPK2, HNRNPA1, STC1, CLMP, AKAP12, GBE1, ATP13A3, PITPNC1, ARHGAP21, HLA-A,
NAMPT, TGFBI, FMNL2, ARHGAP22, CD59, PRRC2C, LAMC1, RPL35A, SPAG9, ASAP1, KLF7, NR4A3, CALR, IGFBP7, MCL1, PAG1, JARID2, RPL37A, ZEB1, IGF2, MEIS1, PDE8A, SRRM2, UBA6, MSN,
TPT1, RPL11, MGAT5, RASA2, SPARC, ITPRID2, STC2, SLC6A6, ITGA2, SOD2, RAB6A, VEGFA, HMGA2, S100A9, TPM3, GANAB, BNIP3L, RPS3, TBX2, ITGA11, SET, PALM2AKAP2, RPL23, ANXA5, ANGPTL4,
NR4A1, NBAS, PHC2, SPRED1, P4HA1, SERPINE2, DNER, GIGYF2, MRC2, HNRNPH1, RAB8B, HYCC1, PABPC1, ARRDC3, CEMIP, SMOX, ETS2, NUP58, PLAUR, RPL3, SFTPA2, COL6A1, NCKAP1, MMP1, MYL6

Decreased expression (100):
- GAPDH (glyceraldehyde-3-phosphate dehydrogenase)
- HSPA5 (heat shock protein family A (Hsp70) member 5)
- VIM (vimentin)
- HSP90B1 (heat shock protein 90 beta family member 1)
- AHNAK (AHNAK nucleoprotein)
- EMP1 (epithelial membrane protein 1)
- FNDC3B (fibronectin type III domain containing 3B)
- ACTG1 (actin gamma 1)
- ABI3BP (ABI family member 3 binding protein)
- VCL (vinculin)
- LMAN1 (lectin, mannose binding 1)
- PAPPA (pappalysin 1)
- ASPH (aspartate beta-hydroxylase)
- HDLBP (high density lipoprotein binding protein)
- RRBP1 (ribosome binding protein 1)
- LOC112694756 (uncharaterized LOC112694756)
- ADGRB3 (adhesion G protein-coupled receptor B3)
- TFPI (tissue factor pathway inhibitor)
- FN1 (fibronectin 1)
- PRKG1 (protein kinase cGMP-dependent 1)
- COL1A2 (collagen type I alpha 2 chain)
- COL1A1 (collagen type I alpha 1 chain)
- CXCL8 (C-X-C motif chemokine ligand 8)
- CAVIN1 (caveolae associated protein 1)
- ZSWIM6 (zinc finger SWIM-type containing 6)
- INTS6 (integrator complex subunit 6)
- FBN1 (fibrillin 1)
- CALD1 (caldesmon 1)
- PKM (pyruvate kinase M1/2)
- LOX (lysyl oxidase)
- SEC24D (SEC24 homolog D, COPII component)
- INSIG1 (insulin induced gene 1)
- YWHAZ (tyrosine 3-monooxygenase/tryptophan 5-monooxygenase activation protein zeta)
- P4HA2 (prolyl 4-hydroxylase subunit alpha 2)
- IER3 (immediate early response 3)
- MARCKS (myristoylated alanine rich protein kinase C substrate)
- NABP1 (nucleic acid binding protein 1)
- ETS1 (ETS proto-oncogene 1, transcription factor)
- ITGB1 (integrin subunit beta 1)
- PDE3A (phosphodiesterase 3A)
- BZW1 (basic leucine zipper and W2 domains 1)
- CAV1 (caveolin 1)
- CALU (calumenin)
- LGALS1 (galectin 1)
- EIF4G2 (eukaryotic translation initiation factor 4 gamma 2)
- PLOD2 (procollagen-lysine,2-oxoglutarate 5-dioxygenase 2)
- FTH1 (ferritin heavy chain 1)
- RPL4 (ribosomal protein L4)
- RPS24 (ribosomal protein S24)
- TPM4 (tropomyosin 4)
- BRIP1 (BRCA1 interacting DNA helicase 1)
- DYNC1H1 (dynein cytoplasmic 1 heavy chain 1)
- TUBB (tubulin beta class I)
- CANX (calnexin)
- CCDC102B (coiled-coil domain containing 102B)
- TRAM1 (translocation associated membrane protein 1)
- TMEM263 (transmembrane protein 263)
- MAP1B (microtubule associated protein 1B)
- POLR2A (RNA polymerase II subunit A)
- SQSTM1 (sequestosome 1)
- GARS1 (glycyl-tRNA synthetase 1)
- DIAPH2 (diaphanous related formin 2)
- FTL (ferritin light chain)
- ADAMTS12 (ADAM metallopeptidase with thrombospondin type 1 motif 12)
- PDLIM5 (PDZ and LIM domain 5)
- GNAS (GNAS complex locus)
- PTGS2 (prostaglandin-endoperoxide synthase 2)
- NBEAL1 (neurobeachin like 1)
- FUS (FUS DNA/RNA binding protein)
- NID2 (nidogen 2)
- EPAS1 (endothelial PAS domain protein 1)
- ANXA2 (annexin A2)
- POTEF (POTE ankyrin domain family member F)
- VDAC1 (voltage dependent anion channel 1)
- PNRC1 (proline rich nuclear receptor coactivator 1)
- BTG1 (BTG anti-proliferation factor 1)
- AP3B1 (adaptor related protein complex 3 subunit beta 1)
- PTMA (prothymosin alpha)
- SEMA5A (semaphorin 5A)
- MAML2 (mastermind like transcriptional coactivator 2)
- LOXL2 (lysyl oxidase like 2)
- PGK1 (phosphoglycerate kinase 1)
- SCD (stearoyl-CoA desaturase)
- GLG1 (golgi glycoprotein 1)
- IPO9 (importin 9)
- SLIT2 (slit guidance ligand 2)
- ROBO1 (roundabout guidance receptor 1)
- ZBTB20 (zinc finger and BTB domain containing 20)
- ACLY (ATP citrate lyase)
- PALLD (palladin, cytoskeletal associated protein)
- KCNMA1 (potassium calcium-activated channel subfamily M alpha 1)
- BBS9 (Bardet-Biedl syndrome 9)
- SLC38A2 (solute carrier family 38 member 2)
- PARVA (parvin alpha)
- KCNE4 (potassium voltage-gated channel subfamily E regulatory subunit 4)
- OSMR (oncostatin M receptor)
- TIMP2 (TIMP metallopeptidase inhibitor 2)
- CLIC4 (CLIC family member 4)
- TPM1 (tropomyosin 1)
- HOOK3 (hook microtubule tethering protein 3)
